Gene set: CPC001 PC3 6H-mammea a/ba + a/bb-10.0
Species: Homo sapiens
Database: Enrichr library LINCS L1000 Chem Pert
Set type: genes differentially expressed after treatment with a drug or compound
Resource: https://clue.io/

Up-regulated or higher (43):
- ADCY2 (adenylate cyclase 2)
- ADH5 (alcohol dehydrogenase 5 (class III), chi polypeptide)
- AGO2 (argonaute RISC catalytic component 2)
- AK2 (adenylate kinase 2)
- AQP1 (aquaporin 1 (Colton blood group))
- ARHGAP35 (Rho GTPase activating protein 35)
- ARID5A (AT-rich interaction domain 5A)
- ARRB2 (arrestin beta 2)
- ASMT (acetylserotonin O-methyltransferase)
- ASRGL1 (asparaginase and isoaspartyl peptidase 1)
- ATF1 (activating transcription factor 1)
- ATP2B1 (ATPase plasma membrane Ca2+ transporting 1)
- ATXN10 (ataxin 10)
- BCAT2 (branched chain amino acid transaminase 2)
- BICD2 (BICD cargo adaptor 2)
- C2CD5 (C2 calcium dependent domain containing 5)
- CASP10 (caspase 10)
- CCL25 (C-C motif chemokine ligand 25)
- CDHR1 (cadherin related family member 1)
- CLDN7 (claudin 7)
- CRY2 (cryptochrome circadian regulator 2)
- DR1 (down-regulator of transcription 1)
- ECD (ecdysoneless cell cycle regulator)
- EHD1 (EH domain containing 1)
- EMC7 (ER membrane protein complex subunit 7)
- ENTREP3 (endosomal transmembrane epsin interactor 3)
- FAM149B1 (family with sequence similarity 149 member B1)
- FBXO9 (F-box protein 9)
- GRIK1 (glutamate ionotropic receptor kainate type subunit 1)
- GYG2 (glycogenin 2)
- HDGFL3 (HDGF like 3)
- HEMK1 (HemK methyltransferase 1, mitochondrial release factors N(5)-glutamine)
- HNRNPH3 (heterogeneous nuclear ribonucleoprotein H3)
- HTR3A (5-hydroxytryptamine receptor 3A)
- IMPG1 (interphotoreceptor matrix proteoglycan 1)
- MAIP1 (matrix AAA peptidase interacting protein 1)
- MNAT1 (MNAT1 component of CDK activating kinase)
- NOS3 (nitric oxide synthase 3)
- PHKB (phosphorylase kinase regulatory subunit beta)
- PTK2B (protein tyrosine kinase 2 beta)
- RETREG2 (reticulophagy regulator family member 2)
- UBE2C (ubiquitin conjugating enzyme E2 C)
- WASHC3 (WASH complex subunit 3)

Down-regulated or lower (19):
- ABCB6 (ATP binding cassette subfamily B member 6 (LAN blood group))
- ANK1 (ankyrin 1)
- APMAP (adipocyte plasma membrane associated protein)
- CCDC91 (coiled-coil domain containing 91)
- GCAT (glycine C-acetyltransferase)
- GJB5 (gap junction protein beta 5)
- GJD2 (gap junction protein delta 2)
- HLA-DRB6 (major histocompatibility complex, class II, DR beta 6 (pseudogene))
- ITIH4 (inter-alpha-trypsin inhibitor heavy chain 4)
- KCNK15 (potassium two pore domain channel subfamily K member 15)
- LHCGR (luteinizing hormone/choriogonadotropin receptor)
- MAPKAPK2 (MAPK activated protein kinase 2)
- NPR2 (natriuretic peptide receptor 2)
- NR0B1 (nuclear receptor subfamily 0 group B member 1)
- NR0B2 (nuclear receptor subfamily 0 group B member 2)
- NUS1P3 (NUS1 pseudogene 3)
- OLFML2B (olfactomedin like 2B)
- PTMA (prothymosin alpha)
- RECK (reversion inducing cysteine rich protein with kazal motifs)
